Set: Benzthiazide
Species: Homo sapiens
Database: Enrichr library LINCS L1000 Chem Pert Consensus Sigs
Set type: genes differentially expressed after treatment with a drug or compound
Resource: https://maayanlab.cloud/sigcom-lincs/#/Download

Up-regulated or higher (245):
ACKR1, ACTA2, ACTG2, ACTN1, ADGRE1, ADIPOQ, AFP, AGPAT5, AHSG, AK4, ALB, ALDH5A1, ALDH6A1, ALG8, AMIGO2, ANXA10, APOA1, APOA2, APOB, APOC3, APOH, APOM, AURKB, AUTS2, AZGP1,
BEX3, BSPRY, BUB1, CAMKK2, CAVIN1, CBX6, CCDC85B, CCN3, CCNA2, CCNF, CD44, CD52, CDC20, CDH2, CDK1, CDKN3, CDS2, CHFR, CHMP3, CHRDL1, CIAO3, CIDEC, CILP, CIRBP, CKAP2,
CLEC10A, CLEC2B, CLGN, CLNS1A, CNN1, COMP, COQ8A, CREB1, CRISP3, CXCL10, CXCL11, CXCL12, CXCL9, DACT1, DCK, DCT, DCXR, DEK, DLD, DLGAP5, DNTT, DPYSL3, DSP, EAPP, EHBP1L1,
EIF1AX, ENC1, ENPP1, ERBB4, ERC1, EXOSC2, EXT1, FAM162A, FBP1, FBXO21, FHOD3, FLNA, FST, G0S2, G3BP1, GALNT6, GAPDH, GGCT, GGH, GINS1, GNA11, GNPTAB, GOLGA8A, GPX3, GRK2,
GRWD1, GSTA1, HACD1, HAMP, HDHD5, HLF, HMGN4, HNRNPM, HSD17B11, HSD17B2, HSPA1A, ICOS, IGHMBP2, IKBKE, INA, ING3, IQGAP2, ITGA2B, ITGB1BP1, ITM2A, KCNJ16, KIF11, KIF14, KRAS, KRT14,
KRT5, LAPTM4B, LBH, LDAH, LGALS2, LSM5, LTBP3, LYN, MAD2L1, MBP, MCM4, MCUB, MICAL2, MLLT3, MOK, MRPL12, MT1X, MXRA7, MYLK, NDFIP1, NELFB, NKX3-1, NMU, NPDC1, NPR3,
NPTX1, NR1H2, NR4A2, NUCKS1, NUDT1, NUSAP1, OIP5, ORC1, PAFAH1B1, PAH, PAK1, PCCB, PCP4, PCSK1N, PDLIM7, PEG10, PFAS, PFKL, PHACTR1, PHB2, PIK3CD, PIMREG, PKM, PLIN1, PLK1,
POLD3, POLE3, PPP1R13B, PPP1R1A, PRELP, PRKAR2B, PSMG1, PSRC1, PTTG1, PXMP2, RAB14, RADX, RANBP1, RBP4, RIPOR2, RPA3, RPIA, RPS6KB2, RRM1, RRS1, RSL1D1, S100A2, SCN3A, SEC63, SERPINA7,
SERPINE2, SFRP1, SFRP4, SGCE, SH3TC1, SHCBP1, SHMT1, SLC25A14, SLC25A6, SLC38A1, SLC3A1, SLIT2, SNRPE, SNRPF, SOX10, SPIN1, SPINK1, ST6GALNAC2, STIMATE, TAGLN, TARBP1, TEX30, TFAM, THAP12, TIMP3,
TM4SF5, TM7SF3, TNFRSF25, TNS1, TRHDE, TRIM14, TRMT5, TSPAN4, TTK, TUBD1, U2AF1, UBE2G2, UGT2A3, USP1, UVRAG, VANGL1, VTCN1, WT1, YEATS4, ZNF91

Down-regulated or lower (245):
ABCA8, ADAMTS1, ADGRL2, ADH5, AFF1, AHNAK2, ALCAM, ANXA2, ANXA3, APBB2, AQP9, ARAP2, ARPP19, ATF3, ATG3, ATP6V1C1, BAZ2B, BLVRB, BPGM, BTG3, C5AR1, CA12, CAPG, CASP7, CAST,
CD55, CD86, CDKN1A, CEACAM5, CEACAM7, CH25H, CHN1, CHST15, CHST2, CLDN10, CLDND1, CLIC5, CLU, CNOT4, COL21A1, COL5A2, COLEC12, COX7A1, CPA3, CSGALNACT1, CSNK2A2, CST1, CSTA, CXCL1, CXCL2,
CXCL8, CYP1B1, DAXX, DHRS9, DLG5, DNAJB9, DNAJC12, DST, DUSP10, DUSP6, EEF1A2, EFEMP1, EGR1, EGR3, EMP1, ENTPD1, ETNK1, EZR, F13A1, FBN2, FBXW7, FCGR3B, FDPS, FKBP1B, FOXO1,
FXR1, FXYD3, GABARAPL1, GCNT3, GDF15, GJA1, GLRX, GLUL, GNAS, GPC4, GPM6B, GPRC5A, GRIA2, GSTK1, GUCY1A1, HBB, HERPUD1, HIGD1A, HLA-DOB, HMG20B, HMGB3, HMGCS1, HOPX, HSPA2, HSPA4L,
HSPB8, HTATIP2, ID2, IDE, IDI1, IFI27, IFI6, IFITM1, IFITM3, IFNGR1, IL1R1, IL1R2, IL1RN, INSIG1, IRS2, ISG20, ISLR, ITPRID2, KLF6, KLK10, KLK6, KLRK1, LAMP3, LAMP5, LGALS1,
LIMCH1, LPAR1, LRIG1, LRP4, LY86, MAB21L2, MAOA, MAP1LC3B, MAP4K4, MCOLN1, MEOX2, MERTK, MET, MGLL, MLLT11, MME, MMP10, MMP19, MNDA, MOXD1, MSMO1, MSX1, MTUS1, MUC5B, MYBPC1,
MYL6B, MYO1D, MYOF, NCF2, NEBL, NEDD9, NFE2L1, NPY1R, NR3C1, NUDT9, OLFML2B, OLR1, OPN3, OSBPL3, PCDH9, PCOLCE, PDGFD, PER1, PGD, PMAIP1, POU2AF1, PPL, PPP3CA, PRKAG2, PRRG1,
PRSS8, PSD3, PTCH1, PTP4A1, PTPRD, PUF60, QKI, RAB9A, RAPGEF5, RELB, RGS2, RNASE1, RPS6KA2, S100A12, S100A14, S100A9, S100P, SALL1, SAT1, SATB2, SCEL, SCGB1A1, SEC14L1, SEL1L3, SELENBP1,
SELENOP, SERPINA1, SERPINB9, SHC1, SLC12A2, SLC19A2, SLC39A8, SLC7A11, SORL1, SPP1, SQSTM1, SRGN, SRPX2, STK17A, SYBU, TACC2, TACSTD2, TAF1D, TCIM, TFG, TGFA, THSD7A, TLR4, TMEM100, TMEM176B,
TNFAIP1, TNFRSF10B, TNFRSF21, TNFSF10, TPD52, TRH, TRIM22, TSC22D1, TSC22D3, TUBB2A, TUBB2B, UBQLN2, UBR4, UGDH, VAMP8, VEGFD, VSNL1, WIPI1, XBP1, YAP1
